# TBK1 knockdown 96h A375

Organism: Homo sapiens
Source: Enrichr library L1000 Kinase and GPCR Perturbations
Set type: genes differentially expressed after knockdown, knockout, mutation or overexpression of the named gene
Resource: https://clue.io/

Up-regulated or higher (300):
ABCD2, ACOXL, ACVR1B, ADAM30, ADAM3A, ADAMTS20, ADAMTS6, ADCY1, ADCY9, ADGRV1, AKAP6, AMBRA1, ANKRD36BP2, ARHGAP24, ARHGEF38, ARID1A, ATP1B4, ATP2C2, ATP8B2, B3GALT1, B3GAT1, BAIAP2L2, BPESC1, BPY2, BTF3P11,
C5AR2, CABP5, CACNA1G, CADPS, CCDC30, CCDC82, CD160, CDADC1, CDK11A, CDY1, CEACAM21, CEACAM4, CEP104, CERNA1, CFAP68, CHD9, CHRM2, CHRNB4, CREBBP, CRX, CRYGA, CSF2, CTAGE1, CTDSPL, CYLC1,
CYLD, CYP2U1, DDR1-DT, DDX42, DELEC1, DIAPH2-AS1, DIAPH3, DKFZP434C153, DNAJC16, DOCK5, DRD3, EEA1, EFR3B, EPM2A, ERC1, ERC2-IT1, EWSR1, F2RL3, FAM13C, FAM186A, FAM224A, FAM76A, FBXW4P1, FGF23, FKRP,
FLJ11292, FNDC8, FOXD2, FRMD4B, FYN, FZD9, GABRG3, GALR1, GBX2, GFOD3P, GNAT1, GP5, GP6, GPR37L1, GPR45, GPR75, GPR85, GRAP, GRIN2B, GRIP1, GRM7, GTPBP10, H2AC15, H4C6, HCG4B,
HECW1, HES2, HEXA-AS1, HNF4G, HNRNPA1, HRH3, HRH4, ID2, IFNA5, IFNA6, IGH, IKZF1, IL17A, IL5RA, IMPG1, IQCK, JAK3, KCNJ10, KDM8, KERA, KIAA0408, KIR3DL1, KLRC4, KRTAP2-4, KRTAP4-7,
LAMB4, LARGE1, LILRP2, LINC00474, LINC00588, LINC00837, LOC100127886, LOC100131298, LOC100131510, LOC100287387, LOC100505960, LOC51145, LOC57399, LOC730227, LRIT1, LYN, LZTS1, MAGEB3, MAGEB4, MAML3, MARK4, MATN1, MAU2, MCF2L2, MGAT3,
MIP, MMP27, MORC1, MTMR7, MTMR8, MTNR1A, MTOR, MUSK, MYCT1, MYH15, MYO3A, N4BP1, NAG18, NCLN, NDUFAF5, NFKB2, NFKBIA, NHERF4, NOS2, NOX3, NPHP1, NPY6RP, NR2C1, NR2E3, NRXN3,
OCM2, OPRM1, OR12D2, OR2B2, OR2F1, OR2J2, OR2W1, OR7C1, OR7C2, OR7E24, OR7E87P, ORAI2, OTOF, P4HTM, PCDHA2, PCDHA6, PCDHB17P, PCDHGA11, PCDHGB6, PDE12, PDE6C, PIN1P1, PLA2R1, PPARA, PPBPP2,
PPEF2, PPP4R2, PRDM16, PRDM9, PRKG1, PRKN, PSG1, PTGDR, PTPN9, PVT1, QRICH1, RARS2, RASA3, RASGRP2, RAVER2, REXO4, RNF17, RNF220, RNF40, RPL7, RPS2, RPS3, RRH, RXRG, SCIN,
SEMA3D, SENP6, SERPINA1, SETD2, SHANK2, SIK2, SIM1, SLC1A4, SLC22A14, SLC25A30, SLC6A2, SLC6A9, SLTM, SMAD6, SMARCC2, SMIM14, SMURF1, SNTG2, SP2, SPACA1, SPATA31F2P, SPICE1, SPIN2A, SPO11, SPRED2,
SQOR, ST8SIA2, STAMBPL1, STRN4, SYCE1L, SYN3, TACR1, TAS2R14, TAS2R8, TAS2R9, TBX1, TBX5, TBX6, TECTA, TEK, TEX12, TEX41, THPO, THRA, TIAL1, TLE4, TMEM222, TNNI3K, TNP2, TNR,
TRIM10, TRPC5, TRPC7, TRPM3, TSBP1, TTTY2, UBAP2L, UNC93A, VENTXP1, VHL, WNT1, WNT2B, WRNIP1, WSCD2, WWP2, ZIC4, ZNF157, ZNF257, ZNF3, ZNF385D, ZNF484, ZNF492, ZNF609, ZNF629, ZZEF1

Down-regulated or lower (300):
BMP8A, SLC25A23, DNM1L, KIAA0586, TPSD1, ROS1, SGSM2, SSX7, PPP2R5A, CSN1S1, COL19A1, FAM182B, GNRH2, FSTL4, SLC38A3, APTX, SKP1, RPL39, YIF1B, AGGF1, ABCB11, RHEB, CINP, MRNIP, CENPO,
MRPS14, PSMB1, ADAM22, LOC100129250, RPL27, SDF2, CBL, ZBTB5, STAMBP, CCL16, GUCA1B, NMT1, OXSM, CDKAL1, RSU1, MCM3AP-AS1, MRPL41, COG2, TSR1, DGCR5, APBB3, MAT1A, PSME2, CRB1, PROS1,
IGHG1, GLRX3, RGSL1, CFAP74, FAHD2A, CRK, GJA8, APBA1, RPS4X, ADH5, KRT83, SNCB, RPA4, HFE, CSF2RA, SIGLEC7, VIM, CCT8L2, CCDC134, YME1L1, ARNT, TRPV5, MED20, PACC1, NOX5,
NR6A1, RFC1, SLC6A6, CTNNA3, APOE, NMT2, P2RX2, NUP160, RABGGTA, RPS15A, PDCD1, NUP88, RECQL5, CCZ1, GIPR, SNAPC3, CEP250, ASMTL-AS1, LMO1, ZNF324B, SYNGR4, BTD, ZNF250, CAMK1G, TOM1,
SLC9A3, PIGC, PSMB6, HTR6, HLA-DRB6, CACNA1I, GFRA2, MBL1P, POU3F1, SMAD9, ILK, ZKSCAN3, SSTR1, RPLP1, ADAMTS8, SLIT1, GLRA2, RPL7A, IGFLR1, EEF1AKMT2, FBXW10B, SLC39A9, RPL9, RPS24, RPS18,
ABCD1, NUDT2, RPS6, KCNJ5, NFRKB, TRMT9B, TRMO, RPS16, OPRL1, LOC79999, NDUFAF1, RRAGA, TTLL3, C14ORF56, QPCTL, RPAP1, SUPT20H, SERPINF2, OXCT2, PRAMEF11, CDKN2A-AS1, GTF3C3, S100A5, SMO, ECH1,
AAAS, ASIP, XYLB, DHRS7, MC3R, GRK1, NTN3, PPID, NUP188, DUS2, SLC6A7, KSR1, KCNQ3, PRDM8, NR1I3, RBBP9, MTNAP1, LINC01558, RPL24, NDUFA2, CLTA, SEC14L4, YWHAH-AS1, MGAT5, DLGAP1,
OR1A1, RPS27, RPL23A, BAIAP3, ANXA7, HEYL, LOXL3, ATAD5, LONRF3, MAP2K1, POU3F3, RPLP0, SMIM8, SARDH, MYH13, MTHFR, DCLK2, ATP6V1D, TRIM17, GLE1, RPS3A, TMCO6, AP5S1, LIPA, MRPS18C,
FAM153A, METTL5, VPS11, POLDIP3, MBTPS2, NCKIPSD, RPAIN, RPS10, PROP1, SEMA6B, GNPDA1, EXOSC7, GALR2, STXBP5L, PIGO, SLC30A3, CAMK2G, PITPNA, HDAC6, LUZP4, GOLGA6A, MOS, MKRN2, OSGEPL1, LOC100507619,
MFAP3, FARS2, PLD2, RPL41, MAP3K10, CAMSAP1, NR2C2, RNF8, FOXN1, PIK3C3, CPNE6, XPNPEP3, HAT1, GGTLC2, PDK3, TXNRD2, KLF15, RPL32, PEX16, APOL5, ARR3, ADRB3, MED7, CCHCR1, MAPKAPK5-AS1,
GATB, FH, ASL, MASP2, CCDC70, TRAP1, KCNAB3, MPHOSPH6, SLCO5A1, GPR25, ADCYAP1R1, SHH, UCP3, APOOL, RPS15, BMP10, ACOT9, ORC4, GABRQ, TMEM126B, GIN1, TTC1, DTNB, BUB1, LDHB,
CDK13, NECAB2, CACYBP, OR1G1, GRIN1, KYAT1, GCAT, SIRT5, AIRE, KRT19P2, RPL18, SLC66A3, ZCCHC4, ANGPT4, SPP2, PRKAG2, GPT, ACSM1, ETV3, C8B, ATP2B2, SERGEF, LIAS, TOP3A, DUSP13B
